Organism: Homo sapiens
Source: Enrichr library LINCS L1000 Chem Pert Consensus Sigs
Set type: genes differentially expressed after treatment with a drug or compound
Resource: https://maayanlab.cloud/sigcom-lincs/#/Download

Up-regulated or higher (245):
CDH2, KCNN2, GPI, TSPYL5, ZBTB10, MRPL23, GFRA1, NETO2, MBOAT7, SMC1A, CR2, MT1G, MT1E, XPO7, CLIC5, GAMT, CRABP1, PHLDA2, MMP16, TENM4, SYT17, SPRY4, ACADVL, EMP2, BRINP2,
TYRP1, PWWP3A, SELL, ATP1B2, FJX1, MT1H, LGALS3BP, SCAF4, COX17, SERPINE2, QPRT, PLK1, ITPKB, ATOX1, MRPL16, BUB3, HSPA1A, OXTR, PBX3, PBK, DNAJA1, MT1HL1, COL4A3, TIMM9, KRT8,
PDIA6, ARMCX2, IER5, LDB2, GREB1, KDM3A, ARL6IP1, PPARG, RAD21, DENND1B, CENPF, GOLT1B, TRPS1, SRPX, SPRED2, CDK14, AGPAT1, LILRA3, XYLT1, CDH1, IGFBP4, GRB14, MTMR11, POLR2A, IKZF5,
ABI2, IFRD2, UBE2S, TMEM255A, BRIP1, TTK, NES, S100A11, INHBB, LPXN, SCG5, NLK, ASPM, MTA1, HRAS, PRKD1, CRABP2, RBP1, IGF1, EGR2, SIRT3, HAL, CBLL1, BST2, STAR,
ASTN1, MT3, ALDH5A1, PLIN2, NUSAP1, GOLGA8A, HEY2, SLC25A11, MCL1, TFF1, MT1F, CD59, KIF14, G3BP1, SOX10, RET, STIMATE, PNN, PPBP, POLR2L, MREG, LTBP2, ABAT, BGN, CDC20,
TYRO3, INHBA, AMMECR1, DIRAS3, POP5, SETD6, SLC4A4, FMO1, MKI67, EAPP, WT1, OPN3, FOS, HMGCS1, MAMLD1, MT1X, TFDP1, TSPAN13, SGCE, OLIG2, FBXO11, LGR4, DLGAP5, CXCL12, ECHS1,
ASCL1, ZDHHC6, ADO, VDAC1, CD81, HMGA1, EDNRB, PLSCR4, HMG20B, HNRNPA2B1, C7, MARCKSL1, PADI2, CA2, TCF21, UGDH, SPON1, BBOX1, CAP1, CYP4A11, PTTG1, TMEM176B, SMYD2, FHOD3, CLEC11A,
CNIH3, HMMR, PHLDA1, VAMP5, SLC27A6, RALB, DLD, TSEN34, MFSD12, TCF7L1, SEMA5A, CMTM6, PMP2, OBSL1, VAMP1, CTSD, PRRC2A, FOXG1, TBC1D4, PEG10, NPAS3, PLP1, TRAPPC3, LAMP5, TMEM176A,
PITPNC1, CALR, LXN, RNH1, BATF3, FAM107A, ERBB3, TFAP2C, GABBR1, APIP, SFRP1, PODXL, FBLN5, EPCAM, MOCS2, NIT2, AGRN, CD200, THBS2, ISOC1, NEK2, HEY1, HILPDA, ZNF107, AZIN1,
CRIPT, CALM3, SUCLG2, GPR17, MT1M, HNRNPAB, SLIT2, TAF15, PLAT, MBOAT2, MYH10, SLC1A1, LPL, RGCC, IGFBP2, ITM2C, KRT7, ANP32E, PECR, NT5DC2

Down-regulated or lower (246):
CST4, CPE, GNA11, TNFAIP2, ELF3, EPB41L3, AKR1C1, LAPTM4B, PERP, SLC75A1, SYT1, PLEKHF1, PTGES, COL3A1, SNAP25, DES, KRAS, S100A2, ODAM, APOD, KRT6A, ELK3, S100A9, CST6, RBFOX1,
PLA2G2A, ADAMDEC1, REG1A, AKR1C2, ZNF652, CTTN, MAP1B, MAN2A1, TPPP3, NXN, ARHGEF12, ID1, REG3A, IL18, COLEC12, CCNB1IP1, RPS4Y1, DMBT1, FTL, TUBB2A, ACTG2, GPX2, KCNAB1, GJA1, DIXDC1,
PHF20, BLNK, TGFBR3, AVPI1, MANSC1, CTSK, PRUNE2, PIR, CEACAM6, ZNF91, TPSB2, IFI44L, SORBS2, BIN1, OSMR, ASNS, MERTK, CLDN1, ROBO1, WFDC1, PLN, GEM, SLC38A1, IL13RA2, COL5A2,
ADAM9, PDLIM3, FBLN1, DUOX2, ACTC1, TMEM45A, AKR1C3, ADAMTS1, CAV1, MMP12, COMMD3, S100A8, TUFT1, PPIC, KANK1, CPA3, AKR1B10, ANXA4, ABCC1, CEACAM5, MYO6, DKK1, KRT17, MTCL1, RELB,
CD14, TNFSF10, ACTB, HMOX1, PRKACB, DNAJC12, DNASE2, INA, IFI6, PSD3, TMC5, OLFM4, PENK, VASP, REG1B, CDKN2A, RHOBTB3, GUCY1A1, DEFA6, ADIRF, ATF3, PDZK1IP1, MMP7, EMP3, IDE,
COL1A2, LGR5, JAG1, VPS37B, TGFBI, AGR2, SRC, STK38L, CXCL10, RIN2, CYBB, TPSAB1, DCN, DCLK1, ATP2B1, EMP1, MGP, HBB, PLAC8, TLR4, CALD1, CTH, SOX9, TWIST1, FABP6,
RRAS, GNAI1, MID1, FRZB, CNN3, RCAN2, CLEC3B, IGFBP6, DACH1, TMEM47, PPP1R3C, CKAP4, COL6A2, LMO4, NUPR1, TENM3, CASP10, CSGALNACT1, TOX3, ST18, RTN1, CYP1B1, CST1, TACC1, PRPF4,
SMAD1, FKBP14, CIAO3, DSTN, ANXA2, GADD45A, IDH2, CLU, MLLT11, CAV2, GPRC5A, NFKB1, TM4SF1, PSAT1, ACKR3, KDM5D, PDE4D, LPAR6, QDPR, RNASET2, BASP1, GLUD1, ITGAV, IFNGR1, PLEKHM1,
ATP10B, GRIA2, DRAM1, PGAM1, HEBP2, HEBP1, C2CD2, ZEB1, GNG11, PROCR, CHAC1, TBC1D9, DEFA5, CRIP1, MS4A6A, SPP1, PIGR, PMP22, SLC12A2, LDB3, GASK1B, HSPB8, PLXNB2, COBLL1, DEFB1,
COL6A3, MAB21L2, EIF1AY, SCGB1D2, PAPSS1, SFN, MXRA7, LCN2, RNASE1, RAI14, ELF4, GYG1, PPA1, ATP6V1G1, MCTP1, S100A7, TPD52L1, ANXA1, CARD10, FAM171A1, FHL1

Set: Cefotetan
